BCATc-In2
Homo sapiens, Enrichr library Proteomics Drug Atlas 2023

Set type: proteins whose abundance changes after treatment with a compound
Resource: https://www.nature.com/articles/s41587-022-01539-0

Up-regulated or higher (145):
- HBS1L (HBS1 like translational GTPase)
- MUL1 (mitochondrial E3 ubiquitin protein ligase 1)
- HHEX (hematopoietically expressed homeobox)
- F8 (coagulation factor VIII)
- SSNA1 (SS nuclear autoantigen 1)
- CCDC28A (coiled-coil domain containing 28A)
- COMMD2 (COMM domain containing 2)
- TNNC2 (troponin C2, fast skeletal type)
- RNF111 (ring finger protein 111)
- TMLHE (trimethyllysine hydroxylase, epsilon)
- KCTD18 (potassium channel tetramerization domain containing 18)
- BOK (BCL2 family apoptosis regulator BOK)
- MED10 (mediator complex subunit 10)
- TMEM126B (transmembrane protein 126B)
- TPM4 (tropomyosin 4)
- SNX10 (sorting nexin 10)
- RPLP1 (ribosomal protein lateral stalk subunit P1)
- PCGF3 (polycomb group ring finger 3)
- PKHD1L1 (PKHD1 like 1)
- PLEKHH2 (pleckstrin homology, MyTH4 and FERM domain containing H2)
- MLXIPL (MLX interacting protein like)
- CORO2A (coronin 2A)
- OTUD5 (OTU deubiquitinase 5)
- SELENOO (selenoprotein O)
- PRKCG (protein kinase C gamma)
- GCAT (glycine C-acetyltransferase)
- ZNF654 (zinc finger protein 654)
- BAG4 (BAG cochaperone 4)
- LRP1 (LDL receptor related protein 1)
- ABCC9 (ATP binding cassette subfamily C member 9)
- TFAP4 (transcription factor AP-4)
- COX5A (cytochrome c oxidase subunit 5A)
- LAMA5 (laminin subunit alpha 5)
- PITX2 (paired like homeodomain 2)
- FOXRED2 (FAD dependent oxidoreductase domain containing 2)
- DCLRE1C (DNA cross-link repair 1C)
- PROSER3 (proline and serine rich 3)
- JPT1 (Jupiter microtubule associated homolog 1)
- TMEM40 (transmembrane protein 40)
- CDC25B (cell division cycle 25B)
- GTF2IRD1 (GTF2I repeat domain containing 1)
- COMTD1 (catechol-O-methyltransferase domain containing 1)
- UQCRH (ubiquinol-cytochrome c reductase hinge protein)
- SPIRE1 (spire type actin nucleation factor 1)
- VAV1 (vav guanine nucleotide exchange factor 1)
- RARG (retinoic acid receptor gamma)
- JRK (Jrk helix-turn-helix protein)
- MT1X (metallothionein 1X)
- BRD7 (bromodomain containing 7)
- TMEM231 (transmembrane protein 231)
- TTC13 (tetratricopeptide repeat domain 13)
- MAGEF1 (MAGE family member F1)
- LZTS1 (leucine zipper tumor suppressor 1)
- RMND5A (required for meiotic nuclear division 5 homolog A)
- NOLC1 (nucleolar and coiled-body phosphoprotein 1)
- NAT14 (N-acetyltransferase 14 (putative))
- HAS3 (hyaluronan synthase 3)
- AZGP1 (alpha-2-glycoprotein 1, zinc-binding)
- DIABLO (diablo IAP-binding mitochondrial protein)
- SLC16A7 (solute carrier family 16 member 7)
- TNNI3K (TNNI3 interacting kinase)
- RASAL1 (RAS protein activator like 1)
- SLC7A6 (solute carrier family 7 member 6)
- GCH1 (GTP cyclohydrolase 1)
- GATC (glutamyl-tRNA amidotransferase subunit C)
- PLEKHG5 (pleckstrin homology and RhoGEF domain containing G5)
- ENC1 (ectodermal-neural cortex 1)
- AXIN2 (axin 2)
- XTBD1 (XRN2 binding domain containing 1)
- USP27X (ubiquitin specific peptidase 27 X-linked)
- FBXO17 (F-box protein 17)
- BORA (BORA aurora kinase A activator)
- EREG (epiregulin)
- MT1F (metallothionein 1F)
- ARSK (arylsulfatase family member K)
- PSMB9 (proteasome 20S subunit beta 9)
- NFU1 (NFU1 iron-sulfur cluster scaffold)
- WDR59 (WD repeat domain 59)
- HOXB4 (homeobox B4)
- AXIN1 (axin 1)
- EIF4EBP2 (eukaryotic translation initiation factor 4E binding protein 2)
- PAQR4 (progestin and adipoQ receptor family member 4)
- PBX3 (PBX homeobox 3)
- TSC22D2 (TSC22 domain family member 2)
- TIPIN (TIMELESS interacting protein)
- PMF1 (polyamine modulated factor 1)
- SFR1 (SWI5 dependent homologous recombination repair protein 1)
- COA6 (cytochrome c oxidase assembly factor 6)
- PPP1R3D (protein phosphatase 1 regulatory subunit 3D)
- MTA1 (metastasis associated 1)
- STARD3NL (STARD3 N-terminal like)
- H3C1 (H3 clustered histone 1)
- RBPJL (recombination signal binding protein for immunoglobulin kappa J region like)
- HMCN1 (hemicentin 1)
- AGAP1 (ArfGAP with GTPase domain, ankyrin repeat and PH domain 1)
- TFCP2L1 (transcription factor CP2 like 1)
- DEAF1 (DEAF1 transcription factor)
- MYH7 (myosin heavy chain 7)
- PDCD5 (programmed cell death 5)
- MIDN (midnolin)
- SLC2A3 (solute carrier family 2 member 3)
- ESAM (endothelial cell adhesion molecule)
- COA4 (cytochrome c oxidase assembly factor 4 homolog)
- ITGB3BP (integrin subunit beta 3 binding protein)
- ZWINT (ZW10 interacting kinetochore protein)
- EEF1A1 (eukaryotic translation elongation factor 1 alpha 1)
- MCRIP1 (MAPK regulated corepressor interacting protein 1)
- UPP1 (uridine phosphorylase 1)
- RNF7 (ring finger protein 7)
- ASDURF (ASNSD1 upstream open reading frame)
- KMT2B (lysine methyltransferase 2B)
- HACE1 (HECT domain and ankyrin repeat containing E3 ubiquitin protein ligase 1)
- YAE1 (YAE1 maturation factor of ABCE1)
- ATP8B1 (ATPase phospholipid transporting 8B1)
- SLC25A16 (solute carrier family 25 member 16)
- SEZ6L2 (seizure related 6 homolog like 2)
- TTC39A (tetratricopeptide repeat domain 39A)
- LCOR (ligand dependent nuclear receptor corepressor)
- NAAA (N-acylethanolamine acid amidase)
- NDUFAB1 (NADH:ubiquinone oxidoreductase subunit AB1)
- BORCS5 (BLOC-1 related complex subunit 5)
- NLGN2 (neuroligin 2)
- NR1D2 (nuclear receptor subfamily 1 group D member 2)
- COL13A1 (collagen type XIII alpha 1 chain)
- LCP1 (lymphocyte cytosolic protein 1)
- GATA2 (GATA binding protein 2)
- ZNF22 (zinc finger protein 22)
- ZNF8 (zinc finger protein 8)
- USP19 (ubiquitin specific peptidase 19)
- BOD1 (biorientation of chromosomes in cell division 1)
- N4BP3 (NEDD4 binding protein 3)
- KLF3 (KLF transcription factor 3)
- PLEC (plectin)
- PUM1 (pumilio RNA binding family member 1)
- MARCHF6 (membrane associated ring-CH-type finger 6)
- MRPL12 (mitochondrial ribosomal protein L12)
- CCDC97 (coiled-coil domain containing 97)
- ADCY10 (adenylate cyclase 10)
- EIF4EBP1 (eukaryotic translation initiation factor 4E binding protein 1)
- CLTA (clathrin light chain A)
- CD276 (CD276 molecule)
- TRAF3IP2 (TRAF3 interacting protein 2)
- MRPL50 (mitochondrial ribosomal protein L50)
- SRI (sorcin)
- TIMP3 (TIMP metallopeptidase inhibitor 3)

Down-regulated or lower (146):
- ADGRE2 (adhesion G protein-coupled receptor E2)
- AEN (apoptosis enhancing nuclease)
- AP5Z1 (adaptor related protein complex 5 subunit zeta 1)
- ARHGEF40 (Rho guanine nucleotide exchange factor 40)
- ARL13B (ARF like GTPase 13B)
- ASAP3 (ArfGAP with SH3 domain, ankyrin repeat and PH domain 3)
- ATP8B2 (ATPase phospholipid transporting 8B2)
- AURKAIP1 (aurora kinase A interacting protein 1)
- BBS9 (Bardet-Biedl syndrome 9)
- BCKDHB (branched chain keto acid dehydrogenase E1 subunit beta)
- BHLHE40 (basic helix-loop-helix family member e40)
- BRD8 (bromodomain containing 8)
- CACNB3 (calcium voltage-gated channel auxiliary subunit beta 3)
- CARD10 (caspase recruitment domain family member 10)
- CCDC102A (coiled-coil domain containing 102A)
- CCDC158 (coiled-coil domain containing 158)
- CCDC34 (coiled-coil domain containing 34)
- CCDC90B (coiled-coil domain containing 90B)
- CD63 (CD63 molecule)
- CIB1 (calcium and integrin binding 1)
- CMPK2 (cytidine/uridine monophosphate kinase 2)
- COMMD6 (COMM domain containing 6)
- COP1 (COP1 E3 ubiquitin ligase)
- CTDNEP1 (CTD nuclear envelope phosphatase 1)
- CTNNAL1 (catenin alpha like 1)
- DCHS2 (dachsous cadherin-related 2)
- DDX3Y (DEAD-box helicase 3 Y-linked)
- DEDD (death effector domain containing)
- DUS4L (dihydrouridine synthase 4 like)
- EFCAB7 (EF-hand calcium binding domain 7)
- EPHB3 (EPH receptor B3)
- EWSR1 (EWS RNA binding protein 1)
- FAM110C (family with sequence similarity 110 member C)
- FAM133A (family with sequence similarity 133 member A)
- FAM199X (family with sequence similarity 199, X-linked)
- FAU (FAU ubiquitin like and ribosomal protein S30 fusion)
- FBXL14 (F-box and leucine rich repeat protein 14)
- FGB (fibrinogen beta chain)
- FGD4 (FYVE, RhoGEF and PH domain containing 4)
- FGG (fibrinogen gamma chain)
- FTH1 (ferritin heavy chain 1)
- FTL (ferritin light chain)
- GJC1 (gap junction protein gamma 1)
- GPRC5C (G protein-coupled receptor class C group 5 member C)
- GRAMD2B (GRAM domain containing 2B)
- HBB (hemoglobin subunit beta)
- HFE (homeostatic iron regulator)
- HM13 (histocompatibility minor 13)
- HMGN4 (high mobility group nucleosomal binding domain 4)
- HNRNPC (heterogeneous nuclear ribonucleoprotein C)
- HNRNPU (heterogeneous nuclear ribonucleoprotein U)
- HPX (hemopexin)
- IL10RB (interleukin 10 receptor subunit beta)
- ISL2 (ISL LIM homeobox 2)
- ITM2B (integral membrane protein 2B)
- ITM2C (integral membrane protein 2C)
- ITPKB (inositol-trisphosphate 3-kinase B)
- KCNAB2 (potassium voltage-gated channel subfamily A regulatory beta subunit 2)
- KCTD2 (potassium channel tetramerization domain containing 2)
- KLF4 (KLF transcription factor 4)
- LAPTM4A (lysosomal protein transmembrane 4 alpha)
- LIPH (lipase H)
- LMBRD1 (LMBR1 domain containing 1)
- LRP10 (LDL receptor related protein 10)
- MBOAT2 (membrane bound glycerophospholipid O-acyltransferase 2)
- MED31 (mediator complex subunit 31)
- METTL22 (methyltransferase 22, Kin17 lysine)
- METTL25 (methyltransferase like 25)
- MFSD6 (major facilitator superfamily domain containing 6)
- MID1IP1 (MID1 interacting protein 1)
- MRPL34 (mitochondrial ribosomal protein L34)
- MRPL35 (mitochondrial ribosomal protein L35)
- NDUFAF3 (NADH:ubiquinone oxidoreductase complex assembly factor 3)
- NEIL3 (nei like DNA glycosylase 3)
- NFYA (nuclear transcription factor Y subunit alpha)
- NOVA1 (NOVA alternative splicing regulator 1)
- NR3C1 (nuclear receptor subfamily 3 group C member 1)
- NRM (nurim)
- NUDT14 (nudix hydrolase 14)
- OTC (ornithine transcarbamylase)
- PCBD2 (pterin-4 alpha-carbinolamine dehydratase 2)
- PIP4P2 (phosphatidylinositol-4,5-bisphosphate 4-phosphatase 2)
- PLCD1 (phospholipase C delta 1)
- PLD1 (phospholipase D1)
- POC1B (POC1 centriolar protein B)
- PPARD (peroxisome proliferator activated receptor delta)
- PPM1L (protein phosphatase, Mg2+/Mn2+ dependent 1L)
- PRXL2A (peroxiredoxin like 2A)
- PSMB10 (proteasome 20S subunit beta 10)
- RAB5IF (RAB5 interacting factor)
- RASSF5 (Ras association domain family member 5)
- RCBTB1 (RCC1 and BTB domain containing protein 1)
- RELT (RELT TNF receptor)
- RMND5B (required for meiotic nuclear division 5 homolog B)
- ROBO3 (roundabout guidance receptor 3)
- RPL37 (ribosomal protein L37)
- RTN4R (reticulon 4 receptor)
- SAYSD1 (SAYSVFN motif domain containing 1)
- SCAF1 (SR-related CTD associated factor 1)
- SEZ6L2 (seizure related 6 homolog like 2)
- SFXN5 (sideroflexin 5)
- SGSH (N-sulfoglucosamine sulfohydrolase)
- SIAH2 (siah E3 ubiquitin protein ligase 2)
- SIGIRR (single Ig and TIR domain containing)
- SLC25A21 (solute carrier family 25 member 21)
- SLC25A38 (solute carrier family 25 member 38)
- SLC26A2 (solute carrier family 26 member 2)
- SLC27A3 (solute carrier family 27 member 3)
- SLC39A8 (solute carrier family 39 member 8)
- SLC6A17 (solute carrier family 6 member 17)
- SPOPL (speckle type BTB/POZ protein like)
- SPTB (spectrin beta, erythrocytic)
- SULT1A1 (sulfotransferase family 1A member 1)
- SULT1A3 (sulfotransferase family 1A member 3)
- SVIP (small VCP interacting protein)
- SYNE1 (spectrin repeat containing nuclear envelope protein 1)
- TAF1B (TATA-box binding protein associated factor, RNA polymerase I subunit B)
- TBCEL (tubulin folding cofactor E like)
- TCOF1 (treacle ribosome biogenesis factor 1)
- TENT5A (terminal nucleotidyltransferase 5A)
- TFDP2 (transcription factor Dp-2)
- TICAM1 (TIR domain containing adaptor molecule 1)
- TIMM17B (translocase of inner mitochondrial membrane 17B)
- TMCO4 (transmembrane and coiled-coil domains 4)
- TMEM102 (transmembrane protein 102)
- TMEM263 (transmembrane protein 263)
- TMEM41B (transmembrane protein 41B)
- TMEM51 (transmembrane protein 51)
- TMEM59 (transmembrane protein 59)
- TMEM64 (transmembrane protein 64)
- TNFRSF21 (TNF receptor superfamily member 21)
- TOR2A (torsin family 2 member A)
- TTN (titin)
- TYRO3 (TYRO3 protein tyrosine kinase)
- UNKL (unk like zinc finger)
- UROS (uroporphyrinogen III synthase)
- VMA22 (vacuolar ATPase assembly factor VMA22)
- YIPF1 (Yip1 domain family member 1)
- ZBTB6 (zinc finger and BTB domain containing 6)
- ZER1 (zyg-11 related cell cycle regulator)
- ZFAND2A (zinc finger AN1-type containing 2A)
- ZKSCAN8 (zinc finger with KRAB and SCAN domains 8)
- ZNF460 (zinc finger protein 460)
- ZNF516 (zinc finger protein 516)
- ZNF711 (ZFX family zinc finger ZNF711)
- ZNF791 (zinc finger protein 791)
